Gene list: LJP007 HT29 24H-BIX-02189-10
Species: Homo sapiens
Database: Enrichr library LINCS L1000 Chem Pert
Set type: genes differentially expressed after treatment with a drug or compound
Resource: https://clue.io/

Up-regulated or higher (57):
AGR2 AHNAK2 ALDH2 ALDH3A2 AMIGO2 ANXA1 ASNS ATP9A BBOF1 BEX3 BZW2 C1orf54 CBS CCDC92 CCND1 CCPG1 CLDN10 CLIC4 CP CYP1B1 DDX3Y DNAJB2 DRAM1 EIF4EBP1 FGB
FGG FNBP1L GLRX GPR137B HSD17B11 IDH1 IDS IGKC IGKV1-5 IGKV4-1 ITGAV KDELR3 MAPKAPK5 MFAP5 MGST3 MICAL2 MUC5B NNMT NPTX2 PCK2 PHGDH PLAAT3 RPS4Y1 SCD SHANK2
SLC25A14 SLC7A11 SLC7A7 SRC TOX TST VGLL4

Down-regulated or lower (20):
YME1L1, LTK, KIF5B, CAV1, UBE2S, CCND2, CCDC86, WNT5A, AGPAT5, VDAC1, ATF5, TRH, DPH2, PBK, ECI2, CCNA2, SLC39A6, ALOX15B, TFAP2B, P3H2
